Belumosudil (mesylate)_SW 1271
Homo sapiens, Harmonizome dataset Tahoe Therapeutics Tahoe 100M Perturbation Atlas

Belumosudil (mesylate) perturbation in SW 1271 cell line (Tahoe Therapeutics)

Set type: drug perturbation
Association: gene-drug perturbation associations by differential expression of gene following drug perturbation
Measurement: gene expression by RNA-seq

Increased expression (100):
HSP90AA1, HSP90B1, INTS6, PABPC1, CRIM1, BIRC3, GOLGB1, HSP90AB1, TAF1D, ANXA1, ZSWIM6, RPL4, P4HA1, NPM1, SQSTM1, GOLGA4, NAMPT, SPTAN1, HIVEP2, BHLHE40, GLS2, SMAD3, PCBP2, ZNF292, MCTP1,
OXSR1, LOC102724023, UBC, NABP1, KDM6A, SET, JMJD1C, TPX2, KMT2E, HELZ, POLR2A, TAS2R14, GARS1, DGKD, BRD2, CENPE, PEAK1, CHD1, EIF2S2, KDM2A, NGLY1, MBNL2, IARS1, NEDD4L, APLP2,
VPS13C, TOP1, RAB1A, BCLAF1, AHI1, CTNNB1, HNRNPC, HSPA5, TRIO, DNAJC5, UBR2, IFRD1, ARHGAP26, BIRC2, ATP1B3, YBX3, PTGES3, NFAT5, NUP58, MORF4L2, YBX1, TXNRD1, DDX46, FNIP1, SYNE2,
RSRC2, ANO10, MIS18BP1, RNASE3, PPP6R3, SMAD2, SLC12A2, AKT3, TRA2A, SIK2, GPHN, MAP1LC3B, ARIH1, PDIA4, LMAN1, NR4A3, RDX, PNN, STAU1, COG6, CERT1, TLE4, ADIPOR2, EGLN1, RPS2

Decreased expression (100):
VIM TMSB10 TPT1 IGF2 PRSS23 PTMA LDHA PHLDB2 TM4SF1 DPYD CD44 MTHFD1L ZC3HAV1 SERPINE1 HMGA2 PITPNC1 FNDC3A FLNB BASP1 ATM TIMP1 THSD4 FNDC3B NT5E PRR16
CALM1 DNER UACA ANGPTL4 TANC2 POTEF VCL AKAP13 ZMYND8 RPL35A SERPINE2 PODXL PGK1 NPAS2 NALCN CCDC91 BZW1 TBC1D5 AKAP12 ACTR2 BMPR2 PYGL ACTG1 ARPC2 ANXA2
IGF2BP3 GPC6 PTK2 MCL1 MT2A NPC1 CDKAL1 MBD5 SMYD3 MARCKS OSMR RAI14 RAD51B ENO2 B2M TPM4 SOD2 SEMA4B ATXN1 NDRG1 KCNMA1 PCCA SEMA3C LAMB1 SLC35F3
NF1 PMAIP1 AFDN ITGA2 ZBTB20 HNRNPK EFNA5 VMP1 CD59 GNAS HLA-B COL5A1 THBS1 AGAP1 SLC16A3 DENND5B LRRFIP1 DNAAF9 WARS1 SDK1 MATR3 TBL1XR1 DOCK4 PBX3 BCAS3
